Organism: Mus musculus
Source: Enrichr library Aging Perturbations from GEO
Set type: genes differentially expressed between older and younger samples
Resource: http://www.ncbi.nlm.nih.gov/geo/

Up-regulated or higher (371):
Clec4a1, Cyp4f39, Zbtb7c, Syp, Plcg2, Sfxn1, Mgst2, Dnaaf3, Npdc1, Podxl, Mdh1b, Lst1, Akr1b7, Aph1b, Spire2, Slc2a6, Mfsd2b, Cfap299, mt-Nd4l, Hmgcs2, Edn1, Retnlg, Gp2, Foxc1, Ift81,
Ctsk, Pdia2, Tmem200b, Ckmt2, Erich2, Ildr2, Lilrb4b, 1700088E04Rik, Ube2o, Calml4, Prkar1b, Plk3, Ackr5, Spata24, Aoc1, Spp1, Ankrd1, Ddah1, Ubd, S100a9, Htr2b, Fgg, Slc2a1, Lat, Cxcl9,
Mmp12, H4c1, Gpc1, Prg2, H2ac6, Mlycd, Ccl8, Sirt3, Odad3, Cds1, Dydc2, Scart1, Lrrc46, Oosp1, Lypla2, Got1l1, BC048546, Clec4d, Sncg, Mfsd6l, Tcap, Camp, Cfap97d2, Wfdc17, Rec114,
Dynlrb2, Scgb1c1, Sox17, Gm14964, Ahsp, Eno4, Serpinb6b, Chchd6, Csrp3, Slurp2, Odc1, D130043K22Rik, Adgrl4, Pln, Rsad2, Pf4, Efemp2, Riiad1, C3, Cxcr1, Gstp2, Rps25, Treml1, Apol11b, Cxcl1,
Drc11, Oas2, Ighg1, Slpi, Vpreb3, Cxcr3, Mzb1, F5, Zc3h12d, Depp1, Fndc10, Slc26a4, Pilrb1, Cyp2a5, Tap2, H2-DMb1, Cbx7, Gp5, Hspa1l, Ctse, Apol9b, Akap14, Shroom1, Fam216b, Diras2,
Mt1, Mycbpap, Emilin2, Enkur, Hpgd, Enpp4, Erdr1x, Ackr1, Sbds, Tsku, Cfap70, Ttc29, Cd300ld, Nicol1, Klrg2, Riox1, Fcgr4, Ccr6, Azgp1, Tnfrsf17, Poln, Ndrg1, Gm973, Rpl3l, Plek,
Pgam2, Srgn, Nek5, Serpina3f, Slc3a2, Csprs, 1700003E16Rik, Serpina3g, Elof1, Cfap157, F13a1, Ier3, Nkd2, Mmrn2, Morn5, Spaca9, Trem3, Slco2b1, Casp4, Aebp1, Kcnh3, 9130230L23Rik, Adamdec1, Cbr3, Stmnd1,
Tpbgl, Cimap3, Cpeb1, Cstdc4, Ccdc181, Fxyd6, Itga2b, Nme5, Plscr2, Cdhr3, Slfn1, Lipa, Nrn1, Cfap144, Sp140l2, Ccdc33, Mns1, Cited4, Clec12b, Cfap52, Cfap263, Ca14, Mybphl, Glipr1, Atf3,
BC022687, H2-M2, Chia1, Gvin-ps2, Cfb, Cidea, 3300002A11Rik, Slc2a3, Itpka, Mocos, Fbxo2, Bkgd, Ppbp, Atf5, Spmip6, Il10rb, Bbox1, Nrgn, Hpcal4, Selp, Bcas1, Slc4a1, Kank4, Lgals4, Ttll6,
Cfap91, Il1b, 6820408C15Rik, Rsph4a, Cfap58, Stk36, Drc2, Sspn, Kif1a, Apol9a, Tsnaxip1, Ifitm6, H4c9, Dynlt2b, Il4i1, Lcn2, Esyt3, Ehd1, Fam110d, Lmo2, Sema3c, Kif21a, Mfsd2a, Mrgpra2b, Fabp3,
Pitpnm1, Grm4, Casp1, Gng8, Cxcr6, 1700024G13Rik, Itgb4, Lyl1, Igf2, Lefty1, Scel, Hbb-b2, Cxcl13, Cimip5, Pla2g7, Sp140, Daw1, Sptb, Pigr, Ak8, Gp9, Rsph9, D6Mit97, Neurl1a, Tubb1,
Gp6, Pcp4l1, Hoxa7, Snhg11, Gm7361, Gp1bb, Dok3, Tekt1, Tiam1, Fermt3, Cimap1b, Cfap161, Lrg1, Nppa, Ass1, Mcpt8, Rgs9, S100a8, Alas2, Dnajb13, Mmp9, Apol10b, Dmkn, Fam81a, Cd274,
Gypa, Ces1f, Nat8, Pacrg, Lrrc36, Hacd4, Zmynd10, Lipf, Rnf138rt1, Adrb1, Cd177, Fam169b, Pkia, Igfbp2, Ctla4, Syt5, Smpdl3b, Slc23a2, S100a4, Unc79, Hhatl, Acox2, Cibar2, H4c17, Alox12,
Xlr4a, Gata3, Snca, Krt18, Arhgdig, Gzmm, Best1, 9330162L04Rik, Ebpl, Ccl9, Fhit, Mb, Hspa2, Ngp, Gnaz, Capsl, Dpp7, Myrip, Mpl, Cyp1b1, Cmbl, Prr29, H1f2, Tlr7, Actb,
Fermt1, Cfap45, Efhc1, Trgv4, Rsph1, Ckmt1, Phlda2, Prxl2a, BC051142, Nfe2, Tspoap1, Serpina9, Akr1b8, Clic6, Rassf10, Agrp, Kash5, G6B, C1ql2, Gldc, Adig

Down-regulated or lower (229):
2610203C22Rik 4930533K18Rik Grp 6720477C19Rik 8430426J06Rik Loricrin Abca8a Abhd5 Acaa1b Acot7 Acoxl Acta1 Actg2 Adamts15 Adamts2 Adamts9 Adamtsl2 Adap2 Adarb1 Adcy2 Adcy8 Adh1 Adm Aldh1a7 Alg14
Angptl4 Aplnr Art4 Atp2a1 Bdh2 Bex2 Bex4 Bpifa2 Bpifb5 Bst2 C1qtnf2 Capn6 Card9 Cav2 Ccdc80 Ccl17 Ccno Cd209a Cd248 Cdc42ep4 Cdh16 Chst2 Clca1 Clec11a Clec3b
Col16a1 Col17a1 Col1a1 Col1a2 Col3a1 Col4a1 Col4a2 Col4a3 Col4a4 Col4a5 Col5a1 Col6a1 Col6a2 Copg2os2 Cpxm1 Crispld2 Cxcl14 Cxcl15 Cxcr4 Cyp8b1 Dcbld1 Ddc Dennd2a Dipk2a Dpep1
Dpt Dpysl3 Ednrb Egfem1 Eln Emp1 Enho Errfi1 Esm1 Etv5 Eva1b Evl Fam107a Fam162b Fbln1 Fbn1 Fcrl2 Frrs1 Fstl1 Fstl4 Fxyd3 Fzd2 Gal Gja1 Gprc6a
Gpx7 Gsn Gucy1a1 Gucy1b1 Gypc H2ac10 H2ac11 H2ac12 H2ac15 H2ac22 H2ac7 Heyl Hhip Higd1b HIST1H2AP Ifi30 Igfbp3 Igsf3 Kcne2 Kdelr3 Kif23 Klf9 Klra10 Klra20 Klra3
Klra4 Klre1 Krtap17-1 Lamb2 Lamc1 Lamp3 LHFP Lmcd1 Lox Loxl1 Lpar4 Lyz1 Maged2 Mboat2 Mdk Meox1 Mfap2 Mfap4 Mfap5 Mgl2 Mir503hg Mmp14 Mmp2 Mrgprf Mustn1
Ncald Ndn Nid2 Nop56 Nop9 Npr3 Nr1d1 Nrep Nt5dc2 Olfml2b Olfml3 P3h3 Pcdhb3 Pcolce Pcolce2 Pdgfrb Pdia5 Phex Pi16 Pla2g1b Plac9 Ppic Pvalb Rasl11b Reck
Rerg Retnla Rflna Rpl13a Rprm Rps4l Scd1 Scd2 Schip1 Scube2 Scx Sdk1 Serpina3c Serpinh1 Slc10a6 Slc31a1 Slc36a2 Slit3 Snai2 Snhg18 Sod3 Spag11b Sparc Spon2 Sprr1a
Srpx Srpx2 Steap2 Tbxa2r Tceal8 Tead2 Tent5b Tex14 Tgfb3 Thbs3 Timp1 Tinag Tmem108 Tmem254 Tnfrsf11b Tnnc2 Tnni2 Tpbg Tsc22d3 Tspan12 Tspan18 Ttyh3 Tubb6 Vsig2 Vtn
Wfdc12 Wfdc6a Wfdc6b Zfp979

Gene set: Mouse lung 3 months vs 9 months GSE27964 aging:336
Study: GSE27964
